LJP005 MCF10A 3H-neratinib-1.11
Homo sapiens, Enrichr library LINCS L1000 Chem Pert

Set type: genes differentially expressed after treatment with a drug or compound
Resource: https://clue.io/

Up-regulated or higher (55):
- ABHD4 (abhydrolase domain containing 4, N-acyl phospholipase B)
- ADH1B (alcohol dehydrogenase 1B (class I), beta polypeptide)
- AGT (angiotensinogen)
- AKR1B10 (aldo-keto reductase family 1 member B10)
- ALDH1A1 (aldehyde dehydrogenase 1 family member A1)
- ASNS (asparagine synthetase (glutamine-hydrolyzing))
- CDH1 (cadherin 1)
- CHAC1 (ChaC glutathione specific gamma-glutamylcyclotransferase 1)
- CITED2 (Cbp/p300 interacting transactivator with ED-rich tail 2)
- CLIC3 (CLIC family member 3)
- CLU (clusterin)
- CTH (cystathionine gamma-lyase)
- DAPK1 (death associated protein kinase 1)
- DDIT4 (DNA damage inducible transcript 4)
- DMD (dystrophin)
- EFEMP1 (EGF-like fibulin extracellular matrix protein 1)
- FGG (fibrinogen gamma chain)
- GATA3 (GATA binding protein 3)
- GATM (glycine amidinotransferase)
- GHR (growth hormone receptor)
- GLUL (glutamate-ammonia ligase)
- GPI (glucose-6-phosphate isomerase)
- GPRC5B (G protein-coupled receptor class C group 5 member B)
- GSTA1 (glutathione S-transferase alpha 1)
- HMGCS1 (3-hydroxy-3-methylglutaryl-CoA synthase 1)
- ID2 (inhibitor of DNA binding 2)
- IGSF3 (immunoglobulin superfamily member 3)
- IKBKE (inhibitor of nuclear factor kappa B kinase subunit epsilon)
- KRT17 (keratin 17)
- KRT19 (keratin 19)
- KRT7 (keratin 7)
- LMO4 (LIM domain only 4)
- MATN2 (matrilin 2)
- METRN (meteorin, glial cell differentiation regulator)
- MOXD1 (monooxygenase DBH like 1)
- NEAT1 (nuclear paraspeckle assembly transcript 1)
- NRCAM (neuronal cell adhesion molecule)
- NTS (neurotensin)
- OXTR (oxytocin receptor)
- PAPSS2 (3'-phosphoadenosine 5'-phosphosulfate synthase 2)
- PHGDH (phosphoglycerate dehydrogenase)
- PIK3R1 (phosphoinositide-3-kinase regulatory subunit 1)
- PLAC8 (placenta associated 8)
- PROM1 (prominin 1)
- RASGRP1 (RAS guanyl releasing protein 1)
- RBPMS (RNA binding protein, mRNA processing factor)
- RGS1 (regulator of G protein signaling 1)
- SERPINA3 (serpin family A member 3)
- TLE1 (TLE family member 1, transcriptional corepressor)
- TMEM100 (transmembrane protein 100)
- TMT1A (thiol methyltransferase 1A)
- TNIK (TRAF2 and NCK interacting kinase)
- TOB1 (transducer of ERBB2, 1)
- TP63 (tumor protein p63)
- TSC22D3 (TSC22 domain family member 3)

Down-regulated or lower (51):
HBEGF TNNT1 TGFBR2 SNRPG FOSL1 SATB2 CCL20 PRKAR2B MAP7 PHLDA1 NINJ2 ADRB2 CCND1 VCAN SMURF2 CDC25A C2CD2 EREG SOX9 NKX3-1 DLX2 THBS1 GLIPR1 TM4SF1 PHLDA2
EIF5A IER3 ADIRF ETS2 AREG DUSP6 GALNT6 CSNK1E NET1 STEAP1 CD24 BAG3 MAFF KLF10 SPRY4 F2RL1 DUSP7 IER2 MYC KCTD12 SMAGP CXCL14 EPHA2 SLC20A1 ELK3
SRGN
